Epirubicin (hydrochloride)_C-33 A
Homo sapiens, Harmonizome dataset Tahoe Therapeutics Tahoe 100M Perturbation Atlas

Epirubicin (hydrochloride) perturbation in C-33 A cell line (Tahoe Therapeutics)

Set type: drug perturbation
Association: gene-drug perturbation associations by differential expression of gene following drug perturbation
Measurement: gene expression by RNA-seq

Increased expression (100):
- JMJD1C (jumonji domain containing 1C)
- NALF1 (NALCN channel auxiliary factor 1)
- KMT2C (lysine methyltransferase 2C)
- DNAJC1 (DnaJ heat shock protein family (Hsp40) member C1)
- DST (dystonin)
- GPHN (gephyrin)
- EGLN1 (egl-9 family hypoxia inducible factor 1)
- UBE2E2 (ubiquitin conjugating enzyme E2 E2)
- KDM6A (lysine demethylase 6A)
- ZNF292 (zinc finger protein 292)
- AUTS2 (activator of transcription and developmental regulator AUTS2)
- ZFAND3 (zinc finger AN1-type containing 3)
- QKI (QKI, KH domain containing RNA binding)
- KIAA1958 (KIAA1958)
- NUP58 (nucleoporin 58)
- RBPJ (recombination signal binding protein for immunoglobulin kappa J region)
- PIAS2 (protein inhibitor of activated STAT 2)
- HELZ (helicase with zinc finger)
- SRPK2 (SRSF protein kinase 2)
- RTN4 (reticulon 4)
- RNF150 (ring finger protein 150)
- DOCK3 (dedicator of cytokinesis 3)
- BTAF1 (B-TFIID TATA-box binding protein associated factor 1)
- MEF2A (myocyte enhancer factor 2A)
- PDS5B (PDS5 cohesin associated factor B)
- ARL15 (ARF like GTPase 15)
- MED13L (mediator complex subunit 13L)
- ARID2 (AT-rich interaction domain 2)
- P4HA1 (prolyl 4-hydroxylase subunit alpha 1)
- FNBP1L (formin binding protein 1 like)
- TBC1D5 (TBC1 domain family member 5)
- MIMS1 (mitochondrial inner membrane structural 1)
- TTC28 (tetratricopeptide repeat domain 28)
- SLF1 (SMC5/6 complex localization factor 1)
- H1-0 (H1.0 linker histone)
- CCNL1 (cyclin L1)
- PHLPP1 (PH domain and leucine rich repeat protein phosphatase 1)
- OGA (O-GlcNAcase)
- BBX (BBX high mobility group box domain containing)
- SSBP2 (single stranded DNA binding protein 2)
- PCBP2 (poly(rC) binding protein 2)
- EEF1A1 (eukaryotic translation elongation factor 1 alpha 1)
- XPO1 (exportin 1)
- PBX3 (PBX homeobox 3)
- POLR2A (RNA polymerase II subunit A)
- NAMPT (nicotinamide phosphoribosyltransferase)
- DYRK1A (dual specificity tyrosine phosphorylation regulated kinase 1A)
- FAM162A (family with sequence similarity 162 member A)
- EPB41L2 (erythrocyte membrane protein band 4.1 like 2)
- MLLT3 (MLLT3 super elongation complex subunit)
- PDK3 (pyruvate dehydrogenase kinase 3)
- KMT2E (lysine methyltransferase 2E (inactive))
- PTK2 (protein tyrosine kinase 2)
- DHX15 (DEAH-box helicase 15)
- BNIP3 (BCL2 interacting protein 3)
- LCORL (ligand dependent nuclear receptor corepressor like)
- PCNX1 (pecanex 1)
- PRELID2 (PRELI domain containing 2)
- USP9X (ubiquitin specific peptidase 9 X-linked)
- SYNE2 (spectrin repeat containing nuclear envelope protein 2)
- ZNF638 (zinc finger protein 638)
- CARD18 (caspase recruitment domain family member 18)
- IPO7 (importin 7)
- SEPTIN7 (septin 7)
- WDFY3 (WD repeat and FYVE domain containing 3)
- NEK7 (NIMA related kinase 7)
- TET2 (tet methylcytosine dioxygenase 2)
- STAT1 (signal transducer and activator of transcription 1)
- PHF21A (PHD finger protein 21A)
- TNRC6A (trinucleotide repeat containing adaptor 6A)
- SRSF4 (serine and arginine rich splicing factor 4)
- RLF (RLF zinc finger)
- TPI1 (triosephosphate isomerase 1)
- CHD7 (chromodomain helicase DNA binding protein 7)
- CHSY1 (chondroitin sulfate synthase 1)
- CTNNB1 (catenin beta 1)
- TOP2B (DNA topoisomerase II beta)
- RNF145 (ring finger protein 145)
- TMCC1 (transmembrane and coiled-coil domain family 1)
- MBD5 (methyl-CpG binding domain protein 5)
- PTPRG (protein tyrosine phosphatase receptor type G)
- ELF2 (E74 like ETS transcription factor 2)
- PARD3 (par-3 family cell polarity regulator)
- PEAK1 (pseudopodium enriched atypical kinase 1)
- YWHAG (tyrosine 3-monooxygenase/tryptophan 5-monooxygenase activation protein gamma)
- UBA6 (ubiquitin like modifier activating enzyme 6)
- TPD52 (tumor protein D52)
- EIF4G2 (eukaryotic translation initiation factor 4 gamma 2)
- EXOC6B (exocyst complex component 6B)
- EGR1 (early growth response 1)
- PPP2R2A (protein phosphatase 2 regulatory subunit Balpha)
- PUM2 (pumilio RNA binding family member 2)
- ESYT2 (extended synaptotagmin 2)
- RAB6A (RAB6A, member RAS oncogene family)
- MXI1 (MAX interactor 1, dimerization protein)
- TENT4A (terminal nucleotidyltransferase 4A)
- CDC73 (cell division cycle 73)
- STRN3 (striatin 3)
- TANC2 (tetratricopeptide repeat, ankyrin repeat and coiled-coil containing 2)
- AKT3 (AKT serine/threonine kinase 3)

Decreased expression (100):
- ERBB4 (erb-b2 receptor tyrosine kinase 4)
- SLIT2 (slit guidance ligand 2)
- CTNNA2 (catenin alpha 2)
- RAD51B (RAD51 paralog B)
- TENM3 (teneurin transmembrane protein 3)
- CTNNA3 (catenin alpha 3)
- NEBL (nebulette)
- NPAS3 (neuronal PAS domain protein 3)
- GAPDH (glyceraldehyde-3-phosphate dehydrogenase)
- HSP90B1 (heat shock protein 90 beta family member 1)
- HSP90AA1 (heat shock protein 90 alpha family class A member 1)
- SCD (stearoyl-CoA desaturase)
- ZNF608 (zinc finger protein 608)
- ACTG1 (actin gamma 1)
- NR5A2 (nuclear receptor subfamily 5 group A member 2)
- OSBPL10 (oxysterol binding protein like 10)
- CADM2 (cell adhesion molecule 2)
- SEMA3D (semaphorin 3D)
- CDH18 (cadherin 18)
- HSPA5 (heat shock protein family A (Hsp70) member 5)
- BACH2 (BACH transcriptional regulator 2)
- PTMA (prothymosin alpha)
- ARHGAP32 (Rho GTPase activating protein 32)
- SOX4 (SRY-box transcription factor 4)
- HNRNPA2B1 (heterogeneous nuclear ribonucleoprotein A2/B1)
- CANX (calnexin)
- ATP9A (ATPase phospholipid transporting 9A)
- PRICKLE1 (prickle planar cell polarity protein 1)
- RPS8 (ribosomal protein S8)
- APBB2 (amyloid beta precursor protein binding family B member 2)
- RPLP1 (ribosomal protein lateral stalk subunit P1)
- RCC1 (regulator of chromosome condensation 1)
- ATP11A (ATPase phospholipid transporting 11A)
- CELF2 (CUGBP Elav-like family member 2)
- SERBP1 (SERPINE1 mRNA binding protein 1)
- FMNL2 (formin like 2)
- GJA1 (gap junction protein alpha 1)
- RPL37A (ribosomal protein L37a)
- ENO1 (enolase 1)
- HSP90AB1 (heat shock protein 90 alpha family class B member 1)
- DSCAM (DS cell adhesion molecule)
- PITPNC1 (phosphatidylinositol transfer protein cytoplasmic 1)
- HSPD1 (heat shock protein family D (Hsp60) member 1)
- CCSER1 (coiled-coil serine rich protein 1)
- TMSB10 (thymosin beta 10)
- LARS1 (leucyl-tRNA synthetase 1)
- MLIP (muscular LMNA interacting protein)
- RPL11 (ribosomal protein L11)
- ITSN1 (intersectin 1)
- TOM1L2 (target of myb1 like 2 membrane trafficking protein)
- RPL34 (ribosomal protein L34)
- RPS24 (ribosomal protein S24)
- AEBP2 (AE binding protein 2)
- GAB2 (GRB2 associated binding protein 2)
- BPTF (bromodomain PHD finger transcription factor)
- UBAP2 (ubiquitin associated protein 2)
- RPS29 (ribosomal protein S29)
- EIF4G3 (eukaryotic translation initiation factor 4 gamma 3)
- RPL26 (ribosomal protein L26)
- CRK (CRK proto-oncogene, adaptor protein)
- EMP1 (epithelial membrane protein 1)
- NR2F1 (nuclear receptor subfamily 2 group F member 1)
- KCNH5 (potassium voltage-gated channel subfamily H member 5)
- RPL38 (ribosomal protein L38)
- SMARCC1 (SWI/SNF related BAF chromatin remodeling complex subunit C1)
- GNB1 (G protein subunit beta 1)
- RPL31 (ribosomal protein L31)
- RPS3 (ribosomal protein S3)
- DENND1A (DENN domain containing 1A)
- IARS1 (isoleucyl-tRNA synthetase 1)
- PYGL (glycogen phosphorylase L)
- GNPDA1 (glucosamine-6-phosphate deaminase 1)
- RSL1D1 (ribosomal L1 domain containing 1)
- PRKAR1B (protein kinase cAMP-dependent type I regulatory subunit beta)
- RPS27A (ribosomal protein S27a)
- RPL30 (ribosomal protein L30)
- PRKDC (protein kinase, DNA-activated, catalytic subunit)
- RPS6 (ribosomal protein S6)
- TPT1 (tumor protein, translationally-controlled 1)
- USP34 (ubiquitin specific peptidase 34)
- BNC2 (basonuclin zinc finger protein 2)
- ZCCHC7 (zinc finger CCHC-type containing 7)
- INTS6 (integrator complex subunit 6)
- TBCA (tubulin folding cofactor A)
- HMGB1 (high mobility group box 1)
- RPL35A (ribosomal protein L35a)
- RPS16 (ribosomal protein S16)
- EIF5B (eukaryotic translation initiation factor 5B)
- HDAC4 (histone deacetylase 4)
- UBE3C (ubiquitin protein ligase E3C)
- RPS12 (ribosomal protein S12)
- TRMT11 (tRNA methyltransferase 11)
- ADGRG6 (adhesion G protein-coupled receptor G6)
- RPLP2 (ribosomal protein lateral stalk subunit P2)
- RPL36 (ribosomal protein L36)
- HMGA1 (high mobility group AT-hook 1)
- PTTG1IP (PTTG1 interacting protein)
- MLLT10 (MLLT10 histone lysine methyltransferase DOT1L cofactor)
- MYL12A (myosin light chain 12A)
- KTN1 (kinectin 1)
